# Folic acid_A-427

Organism: Homo sapiens
Source: Harmonizome dataset Tahoe Therapeutics Tahoe 100M Perturbation Atlas
Set type: drug perturbation
Association: gene-drug perturbation associations by differential expression of gene following drug perturbation
Measurement: gene expression by RNA-seq

Folic acid perturbation in A-427 cell line (Tahoe Therapeutics)

Increased expression (100):
- NLGN1 (neuroligin 1)
- PCDH7 (protocadherin 7)
- ALDH1A1 (aldehyde dehydrogenase 1 family member A1)
- SEMA3A (semaphorin 3A)
- YAP1 (Yes1 associated transcriptional regulator)
- ROBO2 (roundabout guidance receptor 2)
- SCD (stearoyl-CoA desaturase)
- PDE4D (phosphodiesterase 4D)
- LRRTM4 (leucine rich repeat transmembrane neuronal 4)
- HMGA2 (high mobility group AT-hook 2)
- VIM (vimentin)
- CUBN (cubilin)
- SMURF2 (SMAD specific E3 ubiquitin protein ligase 2)
- SEMA3C (semaphorin 3C)
- NEBL (nebulette)
- ANXA1 (annexin A1)
- RAB7A (RAB7A, member RAS oncogene family)
- TENM3 (teneurin transmembrane protein 3)
- AHNAK (AHNAK nucleoprotein)
- TAS2R14 (taste 2 receptor member 14)
- SERPINB2 (serpin family B member 2)
- ZSWIM6 (zinc finger SWIM-type containing 6)
- HERC4 (HECT and RLD domain containing E3 ubiquitin protein ligase 4)
- ADIPOR2 (adiponectin receptor 2)
- ARID1B (AT-rich interaction domain 1B)
- CCND1 (cyclin D1)
- PCDH9 (protocadherin 9)
- INTS6 (integrator complex subunit 6)
- ACTG1 (actin gamma 1)
- EDARADD (EDAR associated via death domain)
- PRR16 (proline rich 16)
- RERE (arginine-glutamic acid dipeptide repeats)
- KPNB1 (karyopherin subunit beta 1)
- LOC102724023 (glutamine amidotransferase class 1 domain containing 3B)
- MKI67 (marker of proliferation Ki-67)
- DST (dystonin)
- RASAL2 (RAS protein activator like 2)
- RIMS2 (regulating synaptic membrane exocytosis 2)
- H1-0 (H1.0 linker histone)
- ADGRG6 (adhesion G protein-coupled receptor G6)
- DYNC1H1 (dynein cytoplasmic 1 heavy chain 1)
- ECT2 (epithelial cell transforming 2)
- MTAP (methylthioadenosine phosphorylase)
- TBL1XR1 (TBL1X/Y related 1)
- ETV6 (ETS variant transcription factor 6)
- ENO1 (enolase 1)
- RRM2 (ribonucleotide reductase regulatory subunit M2)
- NSD2 (nuclear receptor binding SET domain protein 2)
- USP9X (ubiquitin specific peptidase 9 X-linked)
- MACF1 (microtubule actin crosslinking factor 1)
- LRPPRC (leucine rich pentatricopeptide repeat containing)
- IARS1 (isoleucyl-tRNA synthetase 1)
- DLC1 (DLC1 Rho GTPase activating protein)
- MSRB3 (methionine sulfoxide reductase B3)
- PDGFC (platelet derived growth factor C)
- ERO1A (endoplasmic reticulum oxidoreductase 1 alpha)
- RNF213 (ring finger protein 213)
- BCL6 (BCL6 transcription repressor)
- ASXL1 (ASXL transcriptional regulator 1)
- TMEM123 (transmembrane protein 123)
- CEP112 (centrosomal protein 112)
- INTS4 (integrator complex subunit 4)
- LATS2 (large tumor suppressor kinase 2)
- SSH2 (slingshot protein phosphatase 2)
- TANC2 (tetratricopeptide repeat, ankyrin repeat and coiled-coil containing 2)
- TMEM181 (transmembrane protein 181)
- NFIB (nuclear factor I B)
- UTRN (utrophin)
- ZEB1 (zinc finger E-box binding homeobox 1)
- SPIDR (scaffold protein involved in DNA repair)
- FUS (FUS DNA/RNA binding protein)
- EZH2 (enhancer of zeste 2 polycomb repressive complex 2 subunit)
- PMEPA1 (prostate transmembrane protein, androgen induced 1)
- BABAM2 (BRISC and BRCA1 A complex member 2)
- PPP1R10 (protein phosphatase 1 regulatory subunit 10)
- SNCA (synuclein alpha)
- ACBD6 (acyl-CoA binding domain containing 6)
- PIK3R3 (phosphoinositide-3-kinase regulatory subunit 3)
- OSBPL8 (oxysterol binding protein like 8)
- CMIP (c-Maf inducing protein)
- GPATCH8 (G-patch domain containing 8)
- FLNA (filamin A)
- HSPH1 (heat shock protein family H (Hsp110) member 1)
- IMMP2L (inner mitochondrial membrane peptidase subunit 2)
- EGR1 (early growth response 1)
- PRELID2 (PRELI domain containing 2)
- CHD4 (chromodomain helicase DNA binding protein 4)
- RCOR1 (REST corepressor 1)
- EPHA6 (EPH receptor A6)
- AGAP1 (ArfGAP with GTPase domain, ankyrin repeat and PH domain 1)
- SLC7A11 (solute carrier family 7 member 11)
- TPT1 (tumor protein, translationally-controlled 1)
- PRDX1 (peroxiredoxin 1)
- SPRED2 (sprouty related EVH1 domain containing 2)
- MYPN (myopalladin)
- WDPCP (WD repeat containing planar cell polarity effector)
- CAPZB (capping actin protein of muscle Z-line subunit beta)
- STAU1 (staufen double-stranded RNA binding protein 1)
- PITPNC1 (phosphatidylinositol transfer protein cytoplasmic 1)
- KCNQ5 (potassium voltage-gated channel subfamily Q member 5)

Decreased expression (100):
- AREG (amphiregulin)
- SLC2A3 (solute carrier family 2 member 3)
- RPS2 (ribosomal protein S2)
- RPS6 (ribosomal protein S6)
- TXNRD1 (thioredoxin reductase 1)
- GAPDH (glyceraldehyde-3-phosphate dehydrogenase)
- RPS12 (ribosomal protein S12)
- UAP1 (UDP-N-acetylglucosamine pyrophosphorylase 1)
- GOLGA4 (golgin A4)
- RPS8 (ribosomal protein S8)
- EIF1 (eukaryotic translation initiation factor 1)
- BIRC6 (baculoviral IAP repeat containing 6)
- NDUFV2 (NADH:ubiquinone oxidoreductase core subunit V2)
- BCHE (butyrylcholinesterase)
- RTN4 (reticulon 4)
- FTL (ferritin light chain)
- PABPC1 (poly(A) binding protein cytoplasmic 1)
- ZBTB20 (zinc finger and BTB domain containing 20)
- STARD4 (StAR related lipid transfer domain containing 4)
- HSP90AB1 (heat shock protein 90 alpha family class B member 1)
- RPS13 (ribosomal protein S13)
- RPL23 (ribosomal protein L23)
- RPL12 (ribosomal protein L12)
- PCBP2 (poly(rC) binding protein 2)
- PJA2 (praja ring finger ubiquitin ligase 2)
- EGLN1 (egl-9 family hypoxia inducible factor 1)
- RPLP2 (ribosomal protein lateral stalk subunit P2)
- RPL11 (ribosomal protein L11)
- CAMKMT (calmodulin-lysine N-methyltransferase)
- RPS23 (ribosomal protein S23)
- PDIA6 (protein disulfide isomerase family A member 6)
- WASF2 (WASP family member 2)
- ADAM17 (ADAM metallopeptidase domain 17)
- RPL19 (ribosomal protein L19)
- PIK3CA (phosphatidylinositol-4,5-bisphosphate 3-kinase catalytic subunit alpha)
- RPL37A (ribosomal protein L37a)
- AKAP9 (A-kinase anchoring protein 9)
- NPM1 (nucleophosmin 1)
- BIRC2 (baculoviral IAP repeat containing 2)
- MDM2 (MDM2 proto-oncogene)
- KIF5B (kinesin family member 5B)
- SBF2 (SET binding factor 2)
- RPS19 (ribosomal protein S19)
- KLHL24 (kelch like family member 24)
- HSPA5 (heat shock protein family A (Hsp70) member 5)
- RPL8 (ribosomal protein L8)
- SLC38A2 (solute carrier family 38 member 2)
- FBXL20 (F-box and leucine rich repeat protein 20)
- YBX3 (Y-box binding protein 3)
- GARS1 (glycyl-tRNA synthetase 1)
- MLLT10 (MLLT10 histone lysine methyltransferase DOT1L cofactor)
- FXR1 (FMR1 autosomal homolog 1)
- YBX1 (Y-box binding protein 1)
- RPS27A (ribosomal protein S27a)
- SET (SET nuclear proto-oncogene)
- RNF13 (ring finger protein 13)
- RPL26 (ribosomal protein L26)
- CNBP (CCHC-type zinc finger nucleic acid binding protein)
- PDIA5 (protein disulfide isomerase family A member 5)
- CLTC (clathrin heavy chain)
- HM13 (histocompatibility minor 13)
- ARHGAP12 (Rho GTPase activating protein 12)
- RPL36 (ribosomal protein L36)
- RPS29 (ribosomal protein S29)
- TMEM167A (transmembrane protein 167A)
- ATAD2B (ATPase family AAA domain containing 2B)
- TNPO1 (transportin 1)
- METTL15 (methyltransferase 15, mitochondrial 12S rRNA N4-cytidine)
- RPL9 (ribosomal protein L9)
- TAF15 (TATA-box binding protein associated factor 15)
- SMC6 (structural maintenance of chromosomes 6)
- ARL5B (ARF like GTPase 5B)
- RB1CC1 (RB1 inducible coiled-coil 1)
- C6orf62 (chromosome 6 open reading frame 62)
- RPL7 (ribosomal protein L7)
- COG5 (component of oligomeric golgi complex 5)
- KLC1 (kinesin light chain 1)
- NKTR (natural killer cell triggering receptor)
- WDFY3 (WD repeat and FYVE domain containing 3)
- NEK7 (NIMA related kinase 7)
- TMCC1 (transmembrane and coiled-coil domain family 1)
- GPBP1 (GC-rich promoter binding protein 1)
- TNRC6B (trinucleotide repeat containing adaptor 6B)
- EDN1 (endothelin 1)
- THOC1 (THO complex subunit 1)
- RPLP0 (ribosomal protein lateral stalk subunit P0)
- RPL34 (ribosomal protein L34)
- HLA-A (major histocompatibility complex, class I, A)
- PNISR (PNN interacting serine and arginine rich protein)
- ESCO1 (establishment of sister chromatid cohesion N-acetyltransferase 1)
- HEATR5B (HEAT repeat containing 5B)
- EXOC6 (exocyst complex component 6)
- PAPOLA (poly(A) polymerase alpha)
- RALA (RAS like proto-oncogene A)
- PREPL (prolyl endopeptidase like)
- U2SURP (U2 snRNP associated SURP domain containing)
- RPL17-C18orf32 (RPL17-C18orf32 readthrough)
- MAP3K2 (mitogen-activated protein kinase kinase kinase 2)
- RPL27 (ribosomal protein L27)
- RPS3 (ribosomal protein S3)
